# Tolcapone_SNU-1

Organism: Homo sapiens
Source: Harmonizome dataset Tahoe Therapeutics Tahoe 100M Perturbation Atlas
Set type: drug perturbation
Association: gene-drug perturbation associations by differential expression of gene following drug perturbation
Measurement: gene expression by RNA-seq

Tolcapone perturbation in SNU-1 cell line (Tahoe Therapeutics)

Increased expression (100):
PDE4D, PDGFC, TJP1, PDE4B, CRIM1, HDAC9, ZNF608, NFAT5, SOX6, ZEB1, EGFR, FLNB, SSBP2, SLC38A2, ZFAND3, ECT2, TSC22D1, TMEM65, BMP2K, GOLGA4, SLC7A1, LPP, TRIO, GLI2, ENOX1,
FBLN2, ZMYM2, PICALM, USP34, ANKRD11, PYGB, PRELID2, AHCYL2, NPAS2, KDM6A, PPP2R2A, CTIF, KDM4C, BIRC6, DYRK1A, SYNE2, GARS1, TGFBR3, KLF3, RNF145, TBL1XR1, DOCK3, NBAS, ANK2, VCL,
EVI5, MBNL1, SRPK2, ATP13A3, FOXP1, TBL1X, NUP58, TBC1D5, SAMD4A, TEAD1, KMT2C, GLI3, DHFR, ENTPD6, CYTH3, ADAM9, BRWD1, RBM33, ARID1B, ELF2, EFNA5, RTN4, RBM39, SMYD3, QKI,
SCLT1, TRIM25, FAT1, NCEH1, SMAD6, ROCK1, CRY1, SPTAN1, MEF2A, VPS13B, SMC5, POU2F1, UBR5, RB1CC1, PLK2, CHD1, DOCK5, ZNF644, STRN3, RBM26, ARGLU1, SFPQ, LUC7L2, PSME4, DICER1

Decreased expression (100):
PTMA, GAPDH, RPS6, PKM, BMP10, TMSB4X, RPL35A, TPT1, RPS8, AHNAK, RPL34, HSP90AA1, RPL31, RPS13, HSPB1, ACTG1, CALM2, KPNB1, RPS25, RPLP1, TM4SF1, RPS19, CCND1, S100A10, ANXA1,
PABPC1, ENO1, RPS23, RPL5, RPL4, S100A9, RPL8, EIF1, RPLP2, RPS29, LDHA, RPL12, RPL38, RSL1D1, RPS27A, SQSTM1, RPL32, MKI67, MINDY2, TAS2R14, RACK1, RPL7A, ASPH, TPM4, RPS16,
RPL10A, IRF2BP2, EEF2, S100A4, YWHAB, ZMYND8, RPL15, HSP90B1, BNIP3, RPS24, RPS5, RPL26, SERPINB1, RPS3, RLF, ARL4C, RPS17, VIM, KTN1, ADAM10, RPL37A, CCNH, RPL9, PDE7B, YWHAZ,
EBNA1BP2, RPL27A, ALDH3A2, HSPD1, PGK1, INPP4B, HNRNPA2B1, TUBA1B, RPL35, ITGA10, PSD3, LDHB, LOC102724023, RPS14, RPS27, ENOSF1, WDR45B, FN1, KHDRBS1, NAP1L1, RPL36A, DUSP6, RPLP0, DLG1, PDS5A
